Organism: Mus musculus
Source: Enrichr library Disease Perturbations from GEO
Set type: genes differentially expressed in disease samples or models against controls
Resource: http://www.ncbi.nlm.nih.gov/geo/

Up-regulated or higher (299):
Epcam, Pgp, Eef2, Bpifa2, Dstn, Pdia3, Sox10, Fv4, Id2, Tspan8, Acsl4, Lmo4, Tmem119, Ctsh, Tram1, H2-Q7, Atp6v1g1, BC094435, Atp6v1a, Ca2, Fam3c, Hspa1a, Cp, Aass, Rnaset2a,
Nfib, Ctss, Fth1, Eif3m, Plp2, Rbbp7, Kcnn4, Arg1, H2ac6, Bkgd, Ier3, Tmed10, Rpl7, Fermt2, Rps5, Notch4, Smpdl3a, Serp1, Epha2, Smagp, Ralbp1, Cyb561, Pomp, Acss1, Prdx6,
Ceacam10, Hif1a, Ppp1cc, Pigr, Rps19, Tmem59, Ctnnb1, Atp1a1, Aldoc, Calm2, Kit, Hk1, Ppia, Ly6e, Morf4l1, Rps16-ps2, F3, Thbs1, Csnk1a1, Gm10845, Npy, Hspa1b, Litaf, Susd6, Lcn2,
Bbln, Csn1s2a, Ezr, Sec11a, Tfap2c, Kdelr1, Naca, Clic1, Ca12, Retreg1, Rbm3, Ltf, H3f3a, Rab18, Tceal9, Tmed3, Rtn1, Nes, Pkm, Slc7a5, Arpc3, Rpl7a, H3f3b, Ppp1cb, Atp6v1e1,
Mrfap1, Ppp2r5c, App, Ptma, Lcp1, Gpx2, Pabpc1, Gpi1, Rps7, Tcn2, Cldn4, Rps17, Slc66a2, Eif4a2, Krt8, Prdx4, Irx3, Srebf1, Tgfb3, Cpd, Slc29a1, Aopep, Scrg1, AIM1, Pgk1,
Sat1, Cd9, Psma2, Bsg, Cited2, Clu, Shroom3, Cmas, Rps27a, Cct7, Rps26, Wfdc18, Stk39, H2-T11-ps, Scd2, Plk3, H2-K1, Vbp1, Krt18, Ceacam1, Abracl, Hsp90b1, Pik3r1, Etv1, Elf5,
F11r, Ptprf, Mtv43, Xist, Mia, Tpd52l1, Ramp1, Chia1, Rpl37, Pfkl, Actb, Atp5c1-ps, Mela, Ifitm3, Itgb1, Psmb8, Ctbp2, Dynll2, Apoc1, Laptm4a, Erbb3, Rpl19, Skp1, Rpl13a, Marcksl1,
Bglap3, Cfl1, Psmc6, Slc3a2, Calm1, Tle5, Atp5if1, Bhlhe40, Gm11353, Atp6v0c, Rbp1, Cdc42se1, Hspa5, Etnk1, Cstb, Ctsd, Cd81, Manf, LOC674800, Serinc3, H2az1, Lalba, Tmed7, Nfix, Dap,
Perp, Emid1, Rpl36, Actg1, Hspa8, Zfand5, Slc12a2, Rnf145, Golph3, Rin2, Cldn7, Rhoq, Paip2, Gbp3, Lbp, Ndfip1, Rpl10, Gata3, Cd24a, Sox4, Psap, Shf, Hey1, Cebpb, Gng5,
Arf1, P4hb, Nutf2, Mfge8, Dusp6, Cdk2ap1, Npnt, Gm11847, Col11a1, Papss1, Ca6, Nucleolin, B4galt6, 9530068E07Rik, Csrp1, H1f0, Tnk2, Paip2b, Wwc1, Rpl10a, Msrb1, B2m, Esd, Iigp1, Rpl22l1,
Chi3l1, Cpe, Sgk1, Folr1, Phlda1, Ostc, Rpl37a, Col9a1, Csn3, Tgif1, Casp1, Hmox1, Vamp8, Basp1, Socs2, Plet1, Glmp, H2-T22, Ltbp2, Rpl21, Mgp, Cdcp1, Anpep, Ywhaq, Sptan1,
Errfi1, Xbp1, Kcnk1, Smr3a, Zfp36l1, Cog6, Rpl6, Snrpe, Ier2, Jtb, Myl12a, Rap1gap, Surf4, Actn4, Pdia4, Glycam1, Pla2g1b, Rnf167, Xdh, Cystm1, Tpm1, Cldn3, Rab3d, Fxyd3

Down-regulated or lower (301):
Abcd2, Acaa2, Acadm, Acly, Aco2, Acp5, Acsl1, Acta1, Acta2, Adig, Adipoq, Adipor2, Adrb3, Ahnak, Ak2, Akt2, Alad, Amy1, Anapc5, Angptl2, Anxa2, Anxa5, Aoc3, Apcdd1, Aplp2,
Apoe, Art3, Arxes2, Atp1b3, Atp2a1, Atp5mj, Bckdhb, Bscl2, C3, C4a, Ca3, Calca, Cav1, Cavin1, Cavin2, Cavin3, Ccdc80, Cd1d1, Cd1d2, Cd74, Cdh5, Cdkn2c, Cdo1, Cebpa, Cel,
Ces1d, Cfd, Chchd10, Chpt1, Cidea, Cidec, Cited1, Cmbl, Cnih1, Col15a1, Col1a1, Col3a1, Col4a1, Col4a2, Col5a2, Col6a1, Col6a2, Col6a3, Comt, Cox5b, Cox6a1, Cox6a2, Cox6c, Cox7a2, Cox7c,
Cox8b, Cpt1a, Cpt2, Crip1, Cs, Csde1, Csn2, Cst3, Scp2, Ctsb, Cyb5a, Cyc1, Cyp2e1, Cyp4b1, Dbi, Dcn, Dgat1, Dhrs7, Dnaaf10, Dpt, Ece1, Ech1, Echs1, Eci1, Eef1a1,
Elovl6, Emp1, Eng, Eno3, Etfb, Fads1, Fasn, Fcgbp, Fmo1, Fxyd1, Gas1, Gas6, Gdpd3, Ghr, Ginm1, Gja1, Gjb2, Gm10221, GM19491, Gnai1, Gnas, Gpam, Gpd1, Gpd2, Gpx3,
Grina, Gsn, Gstm1, Gstz1, Gys1, H2-Aa, H2af-ps2, H3c14, H6pd, Hadh, Hadhb, Hba-a1, Hbb-b1, Hbb-b2, Hibadh, Hint1, Hmgcs1, Hp, Hsd11b1, Hsd17b4, Hsp90ab1, Hspa9, Htra1, Idh1, Ifi27l2a,
Igfbp6, Igh-VJ558, Igkc, Igkj1, Igkv4-58, Igkv4-59, Igkv4-68, Igkv4-72, Isoc1, Itih5, Jchain, Jund, Krt19, Lamp1, Lep, Lgals1, Lipe, Lpin1, Lpl, Lrp1, Ltbp4, Lum, Ly6a, Ly6c1, Marcks,
Mcam, Mdh2, Mgll, Mknk2, Mmp3, Mocs2, Mrap, Myh11, Myh4, Myl1, Myl12b, Mylk, Ndrg1, Ndufa5, Ndufa7, Ndufab1, Ndufb3, Ndufb5, Ndufb8, Ndufb9, Ndufs1, Ndufs2, Ndufs3, Ndufs5, Ndufv1,
Nnat, Nnmt, Npc2, Ogdh, Orm1, Orm2, Pck1, Pcx, Pdha1, Pdhb, Pdk4, Pgm2, Phlda3, Phyh, Plac8, Plin4, Pltp, Pnpla2, Rbp4, Postn, Pparg, Ppp2r5a, Prnp, Ptms, Ptp4a1,
Pvalb, Pxmp2, Pygm, Rabac1, Ran, Rarres2, Rasa3, Rasd1, Retn, Rflnb, Rgcc, Rnase4, Rnf10, Rnf141, Rpl13, Rpl34, Rpl41, Rplp1, Rps11, Rps15a, Rps2, Rps23, Rps28, Rps6, Rsrp1,
S100a10, S100a6, Sar1a, Scd1, Sdhb, Sdhc, Sdhd, Serpina3n, Serpinf1, Serping1, Sfxn1, Sgce, Slc1a5, Slc25a1, Slc25a10, Mup1, Slc25a4, Smdt1, Smoc1, Sncg, Snrpb, Sod1, Sod3, Sorbs1, Sparc,
Sptbn1, Suclg1, Sun2, Tagln, Taldo1, Me1, Thrsp, Timp3, Tkt, Tmem43, Tnnt3, Trim28, Tspo, Tuba1a, Tuba1b, Ubb, Ucp1, Ugt1a10, Uqcr10, Uqcrb, Uqcrc1, Uqcrc2, Uqcrh, Uqcrq, Ywhag,
Zwint

Gene set: Breast Cancer C0006142 mouse GSE2528 sample 28
Study: GSE2528
